Organism: Homo sapiens
Source: CM4AI KOLF21J CRISPRi Gene Perturbation Atlas, Harmonizome

Up-regulated genes (197):
ABCA3, ABHD1, ACTG1, ADGRE3, AGR3, AKR1C8, ALOX15, AMDHD1, ANGPTL7, APLN, APOB, ARHGAP22, ARHGEF33, ATP12A, AUH, BEX3, BHLHA15, C13orf46, C1orf146, C22orf31, C22orf42, CABCOCO1, CACNA1F, CACNG3, CBLIF,
CD160, CD177, CD34, CENPK, CFAP47, CFAP68, CFAP97D2, CHAD, CIMAP1D, CLDN34, CLEC4D, CMKLR1, COL11A2, CORIN, COX7C, CRIP1, CROCC2, CSRNP3, CTRB1, CTSF, CXCL13, CYP2A6, DHTKD1, DMRTC1B, DMTN,
DNAH8, DPEP1, DPM1, EEF1AKMT4, EMILIN1, ENPP6, EOLA1, EXOC4, FAM111B, FAM163A, FAM217B, FAM90A12, FBXO47, FCN3, FES, FETUB, FOXN2, FSCN2, GC, GFY, GGT5, GNG8, GOLGA6L10, GRIK5, GRXCR1,
GSTT2B, GUCY1A1, GUCY2F, H3-3B, HNF4A, HTR1E, HTR6, IFIT1B, IL10RA, IL22RA2, IL40, IL5, IRX4, ISL2, ISLR2, ITGAD, ITGAL, KCNH3, KCNRG, KIFBP, KLRF1, KMO, LCNL1, LOC112694756, LOC124906010,
LPIN1, LTBP2, LYNX1, MAPK15, MEOX2, MFAP4, MT1M, MUCL3, NAA11, NLRP13, NPFF, NPPA, NWD1, OASL, OOSP3, OR14A16, OR2A14, OTULIN, PABPC1L2B, PARVG, PCBD2, PCDHA5, PCDHA6, PCDHB11, PEBP4,
PFN1, PIGW, PINLYP, PLXNA3, PMCH, PRDM7, PRELID3B, PRND, PRR22, PRSS54, PSAP, PYDC5, RAMP3, RDH8, REG4, RGPD1, RGPD3, RGS11, RHOQ, RIBC2, RIIAD1, RIMBP2, RLN1, RNASE1, RNASEL,
ROPN1B, RPL17, RPS2, RRAS, S1PR1, SCIN, SEC23B, SEL1L2, SFXN4, SHISA3, SIDT1, SLC15A5, SLC22A9, SLC25A41, SLC25A52, SLC39A5, SLC6A1, SLC6A2, SOCS1, SP140L, SPATC1L, SPDYE18, SPINT2, ST18, STAB1,
TBX10, TERF1, TEX52, TFB1M, TMIGD3, TMLHE, TNC, TNMD, TRAM1L1, TRMT61A, TRPA1, TRPM5, TRPV2, TUBB1, UBAP1L, UBE2L5, UNC93A, WFDC8, ZBTB22, ZC3H11C, ZMYND12, ZNF254

Silenced gene: FANCA
